EPOP
Homo sapiens, Harmonizome dataset LINCS L1000 CMAP CRISPR Knockout Consensus Signatures

elongin BC and polycomb repressive complex 2 associated protein (NCBI Entrez Gene Database, 100170841)

Link: https://ncbi.nlm.nih.gov/gene/100170841
Set type: gene perturbation
Association: gene-gene associations by differential expression of gene A following perturbation of gene B
Measurement: gene expression by L1000 assay

Increased expression (250):
HSPB1, EIF5A, TNFSF10, DNAJA3, LGALS3BP, IL32, EEF1A2, FBXO11, STAT3, CXCL13, FIS1, AKR1B10, PDZK1IP1, S100A7, CLTB, MVP, TPM2, RNF167, ACADVL, STK10, LTF, TNIP1, TRIP6, ISG15, TRIM16,
ACTN1, RRAGA, ACTN4, SFRP1, GPX1, GBP1, CDKN1A, SEMA3C, CXCL2, DENND2B, C3, SLPI, SLC25A11, ATP6V1D, RFTN1, IFITM1, FXYD3, TIMM22, PACSIN2, IL1A, ARG1, MT1E, ISG20, WDR1, SRC,
BIRC3, TNNT1, CAPNS1, CA2, CALML5, IL7R, SOD2, PIK3CD, SLC39A14, TRIM22, TUBA4A, RABAC1, H2BC5, DRAM1, WARS1, AZGP1, CCL20, POLDIP2, KLK10, AHNAK2, PRAME, FBN2, MT1F, CAPG, OPTN,
RUNX3, RND3, CLCA2, IFIT3, SERPINB2, AK4, MT1X, PFN1, TNFRSF1A, ANXA3, BEX3, BTG2, ZNF91, ECM1, XIC, XAF1, SERPINB7, HSPB8, ILK, KRT6A, CRABP1, OLFML2A, CRCT1, CDC34, MPDU1,
MT2A, RELB, TNNC1, BAX, PDLIM7, IER2, IL6R, GALNT14, L1CAM, DST, ADA, CDIPT, CEBPB, KRT14, MGLL, ADGRE1, TAPBP, DSP, KCNK12, IRF1, PXDN, PPIF, CPA4, COL4A2, MT1G,
RNF187, ITGA3, GRAMD2B, MICAL1, RAB38, ZFAND5, IFIH1, MMP9, PPP1R15A, HACD1, VCL, IFI35, RETREG1, SP110, DNAJB2, POLR2I, WDR7, IFITM3, FSTL3, CITED2, ZYX, PYCARD, CLIC3, KDELR1, SULT1A1,
DEPP1, TMEM45A, OASL, PLXNB2, SLC67A1, KLK5, CHRNA9, TRAF1, BSG, MT1H, TRAF3IP2, GPI, CDK14, BMP2, POU2AF1, CDC37, SERPINB8, IL36G, EREG, FPGS, AMPH, THBS1, MS4A1, RIGI, LSP1,
POPDC3, RRAD, MYOF, IFIT1, BLNK, COL7A1, PARN, MT1HL1, ACAA1, NDEL1, RGS20, MINK1, MTA1, LYPD3, RTN2, BCL3, GPM6B, TMED9, INPP4B, SLC6A8, PMVK, MYOZ2, CXCR4, DNAJC22, STMN2,
ETFB, STOM, IRF9, FOSL2, PYGB, TSPAN13, CES1, KRT81, PHLDA2, JUNB, CFB, PHF11, SLC16A1, PLAGL1, LITAF, IL18, HMOX1, TGFA, HIGD2A, MXI1, HERC5, GPR137B, ALDOA, ZDHHC7, TNS3,
COG7, RSAD2, NIBAN1, SLC2A5, CXCL12, PADI2, MAPKAPK2, CSF1R, CORO1A, MSRB2, HAL, BLVRB, MAGEA4, CAV1, EIF4EBP1, HLA-E, CST7, RHOB, BID, RPS6KA1, PSAP, SHOX2, FXYD6, JMJD6, POR

Decreased expression (249):
SSBP2, ADO, PAN2, HS2ST1, KRT19, ADIRF, POSTN, S100A10, TPSAB1, PPP3CA, LSM5, TPPP3, AMH, G0S2, PLCB1, MGP, PCDH9, SPINK1, REG1A, DYNLL1, CDKN2C, AKAP8, ALOX5, HBB, TBL1X,
FABP5, NFATC3, HOXC6, PRKCB, CXADR, KCTD12, ACSL5, LGR5, PAPSS1, HMGB2, SERINC5, ITM2A, TM4SF1, SELENOF, RARRES1, MYO5C, CHI3L1, DOCK4, NELL1, EMP1, POLE2, MAOA, TSPAN8, LPAR1, CBX1,
PLPPR1, MAP7, EPCAM, DPYSL2, BGN, ASRGL1, PLAAT3, DMAC2L, LYZ, SC5D, ARPP19, DACH1, SEPHS1, LY75, PCP4, TXN, APLP2, MYH11, ANXA5, CFD, PDE10A, THYN1, MTMR2, CPVL, TBL1XR1,
ACTA2, CPA3, GMFG, ARL4A, CYP1B1, EGR2, REG3A, TOB1, RAMP1, SGMS1, LEMD3, BHLHE41, MYB, REG1B, NEK3, PDGFRA, COMP, CHN2, CCL13, AHR, APOD, PKIA, ILF2, ZBTB18, FA2H,
RPS4Y1, SPINK2, TMEM100, PPA2, TMSB15A, CCND2, ADK, FKBP1B, VTCN1, CSE1L, RAB25, ARHGAP29, PFDN4, EFEMP1, MXRA5, COL6A3, MORF4L1, ERG, RAD21, GIMAP6, SCN3A, HS3ST1, SQLE, ADGRF5, ST18,
HGF, SRGN, SPA17, HIC2, BMI1, TMPRSS4, SUN1, CKS1B, COL1A2, CYTL1, IFT57, ANOS1, CSGALNACT2, IGFBP5, COL14A1, RGCC, ZNF22, UTP18, RTN3, TEX30, NUDT4, SP2, TBC1D12, KANSL2, CST4,
BARD1, FCGR2B, RAPGEF5, H2AX, HEPH, CDC7, CD1E, XPOT, AKR1C3, RSL24D1, TMPO, PTPRN2, PPARG, IPO13, ZNF652, DPYD, PCOLCE2, CD52, HNRNPR, PER2, IPO5, MFHAS1, STT3A, PSIP1, AGR2,
SYNE3, METTL5, NUDT11, CD99, ITGB3BP, SDC2, CDC42EP3, RPA3, NFATC1, SDHD, ATP5MG, SNRPG, GPSM2, TSPAN6, PRSS3, SNRPD1, ABHD2, PENK, AZF1, EPS8, FAM117A, PSMD4, THAP12, TEK, ABCD3,
SLC2A3, ANPEP, ATF1, ADGRG2, PTP4A2, TPRKB, JMJD1C, NME5, HMGXB4, TSPAN12, POLR2D, ITPR1, ATP2B1, RGS2, VCAN, LACTB2, STC1, CLCN4, ZNF239, ATXN1, AEBP1, STAG2, AGPAT5, ATP1B3, NPM3,
PLLP, PROM1, ADGRL4, SFPQ, FRZB, HNRNPA2B1, MRPL9, PSMA2, HEY1, RALGAPA1, PTGES3, CDH11, TWSG1, ZNF423, UBR7, RACGAP1, ZNF329, DIXDC1, GLUL, VBP1, NINJ2, ZDHHC11, SMYD3, CD302
